Gene set: Formononetin
Species: Homo sapiens
Database: Enrichr library LINCS L1000 Chem Pert Consensus Sigs
Set type: genes differentially expressed after treatment with a drug or compound
Resource: https://maayanlab.cloud/sigcom-lincs/#/Download

Up-regulated or higher (244):
ACOX2, AK2, AKIRIN1, AKR1B1, AKR7A2, AKR7A3, AKT3, ALAD, ALDH3B1, ALDH4A1, ALOX5AP, ANP32B, ANPEP, APOBEC3B, APOC2, ARL8B, ASRGL1, BASP1, BHLHE41, BMP6, BOP1, BSG, BSPRY, CALB1, CAMK2B,
CAPZB, CCDC85B, CD200, CD59, CDHR1, CDK2AP1, CGA, CHGB, CHI3L1, CHL1, CLASRP, CLDN3, COL9A2, COX7A2L, CPS1, CPSF1, CRABP1, CRLF1, CSGALNACT1, CST6, CYP1B1, CYP2E1, DACH1, DHRS11, DNAJC7,
DNASE2, DNM1L, DPEP1, DPYD, E2F2, ECPAS, EEF1D, EFEMP1, EFHD1, EIF3E, EIF3I, ELF3, ENO1, ENO2, ENPP2, EPHB2, ERP29, EYA2, FABP1, FBXW2, FCGBP, FGF1, FKBP10, FKBP2, FOLR1,
FOXG1, FST, FXYD2, GABRP, GALNT1, GANAB, GLB1, GLIPR1, GLUD2, GMDS, GPX1, GPX4, HAT1, HILPDA, HMG20B, HMGA1, HMGB2, HNMT, HNRNPA0, HNRNPUL2, HP1BP3, HPCA, HSD17B11, ID4, IDH2,
IFI44L, IFIT1, IL10RB, INA, INSM1, INTS13, IPO13, IRF5, ITGBL1, JPT1, KCNMB1, KCNN4, KCTD12, KDM5D, KRT7, KYNU, LDOC1, LGALS1, LGR4, LGR5, LMO4, LSM2, MAMLD1, MCTP1, MDFIC,
MEAF6, MED24, METRN, MMP12, MNDA, MRPS15, MRPS18B, MSH2, MZB1, NEBL, NFIB, NNAT, NR2F1, NR3C1, NSG2, OLR1, OXA1L, PBLD, PBX3, PCNA, PCOLCE2, PCP4, PCSK1N, PDGFD, PDIA3,
PDLIM1, PEBP1, PEG10, PENK, PGAM1, PKP3, PLA2G4A, PLCB1, PLIN3, PLOD2, PLPP2, POLR2J2, PON2, POSTN, POU2AF1, PRKAG1, PRMT1, PRPF4, PRSS21, PSIP1, PSMB2, PSMB7, PSMD10, PSMD3, PTGES,
PTMS, PTPRN2, PTPRO, PUF60, RAB5C, RABEPK, RAD23B, RBBP4, RCN1, REG1A, RFC2, ROBO1, ROGDI, RPL14, RPS4Y1, RTN3, SATB2, SCN3A, SEMA4C, SERPINI1, SET, SETBP1, SH3BGRL, SH3GLB2, SINHCAF,
SLC16A3, SLC37A4, SLC4A4, SLC5A6, SMAD1, SNAP25, SOD1, SPATS2, SPINK5, SPOCK1, SRC, SRGN, SSB, SSR1, STRA6, TBL1X, TKT, TLR4, TMED9, TMPRSS3, TNFRSF11B, TNFRSF12A, TOR1A, TOX, TPM4,
TRAPPC3, TSPO, TXN, TYMS, UBE2E3, UBR5, UCHL1, UGP2, WIF1, WNK1, WWTR1, XPO7, YBX3, YIPF5, YWHAE, YWHAZ, ZIC1, ZNF428, ZNF91

Down-regulated or lower (247):
FASTKD5, ADIPOQ, CSAD, FBXL12, SAMD4A, NFAT5, SERPINF1, TENT5A, AREG, PLS3, PRDX2, DOCK9, MSLN, PLA2G2A, KIAA0040, FABP4, SPRR1B, WT1, CYP4B1, AQP3, RPS6KA2, PDZD2, RELB, TMSB15A, HSPB8,
SLC39A14, SFRP4, AZGP1, CD83, ANGPTL2, S100A8, STK26, NOTCH2NLA, DSG3, ZC3HAV1, GATA6, ID1, ADIRF, MT1M, ECHDC3, F2RL1, S100A9, GPX3, SPON2, USP36, MYH10, HOXC6, SLC30A1, SLC7A5, C1QB,
MAGED1, LYZ, CTSK, THBD, ADO, SYBU, DSC3, PLEKHM1, ABLIM1, GLUL, EGR3, EPHA2, ZBTB20, VNN1, KAZN, KLF2, CAV2, KDM6A, TSPAN7, TNNC1, PID1, SELENOP, DYRK2, S100P, NPY1R,
ETS2, CASP10, PDGFC, SLC6A8, AOC3, MAGEA11, PTPRE, GCH1, ACKR1, ENPP1, PEG3, SPARCL1, CCN1, MBP, BGN, TCF4, RUFY3, SPRY4, COL6A2, GEM, ADGRF5, TMEM100, HSPA2, CERS2, BEX3,
PELI1, IGF1, SACS, GSPT2, PIK3R1, KCNS3, DHCR7, ASPN, SMPDL3A, IL1RN, FADD, USP7, SHROOM2, MID1IP1, FILIP1L, HMBOX1, NAMPT, SH2B3, CEBPB, NPTX2, CXCL8, CLDN1, NUP58, IL32, SLCO4A1,
RARRES2, CLEC2B, KRT14, EDNRA, NELL2, ARMCX3, SORD, AEBP1, ARG2, ECM2, ANKRD10, SGK1, CSTA, RAPGEF5, RNASE1, TSPAN13, IER3, RETREG1, UGCG, KRT5, G0S2, VWF, CHRDL1, CD36, UST,
EEF1A2, ME1, PCSK6, NLGN4X, SERINC5, DUSP5, CCDC69, C7, ABCA8, TNFAIP6, GREM1, WASF1, TOB1, GRK5, DNAJA3, SOCS1, CD55, GSTA1, UCP2, HS3ST3A1, JAG1, EGR2, KLHL21, CXCL14, MATN2,
ZNF512B, TBX3, ABHD6, KRT13, NR4A2, LAMP3, RBP4, ARNT2, HAUS3, RGS5, RAB38, ZBTB16, CEACAM6, IRS1, HBB, ANXA3, KRT6A, PPIF, CD163, BEX4, SERPINA5, DDX3X, C3, CPA3, CYB5A,
NKX3-1, CCL20, PKP1, IFI27, NR0B1, NR4A1, RGL1, ARMCX1, CXCL2, RGCC, DDX21, LSM5, FXYD3, RAP1GAP2, TAGLN, ADRA2A, PRKAR2B, PPBP, MAFB, TMEM204, BTG2, PIN1, PLN, PFKFB3, CDKN1A,
TIPARP, SLC19A2, SOD2, TNFAIP3, ATF3, FAM169A, CPB1, ARHGAP29, SERPINA1, MMP9, CD99, COL10A1, STK10, FOXO1, S100A2, NCAM1, ADH1B, CCN2, TIMP3, CA2, DLC1, TNS1
